Organism: Homo sapiens
Source: Enrichr library LINCS L1000 Chem Pert
Set type: genes differentially expressed after treatment with a drug or compound
Resource: https://clue.io/

Up-regulated or higher (47):
BRD3OS, ATP11B, HTR5A, UBR7, ADCYAP1, CYP1A2, TEAD3, ZWINT, CTNNAL1, AP2S1, APOBEC3A, TBC1D1, IGKC, PAH, CDC14B, TCTA, CHCHD7, POU3F2, TAFAZZIN, HHLA1, CCND2, ESR1, CPOX, ZXDC, AAK1,
DCAF11, CAPZA2, GABRA6, CHAC1, FBLN2, ASGR2, NOX4, COG2, SNX11, EPHX2, AMACR, IKZF1, ASCC3, MYO1F, DNTTIP2, CFH, C2orf72, ENPP1, TAF9B, ANK1, ZXDB, RBKS

Down-regulated or lower (43):
ACTG1 AKR1C1 ALMS1 ANO10 APC2 ARPP19 ATP2C1 B4GALT7 BIRC5 BLVRA BMAL1 CASP1 CCDC33 CCDC40 CD69 CENPS COL6A1 COL8A1 CRK DCP1A DCPS DHDDS DHRS2 DPT DPYD
DSCR4 DSG2 DTNA GULP1 HADHB HAVCR1 HDGFL3 HHEX KLK13 LYRM1 PRB1 PSMC6 PTK2B PVRIG SIRT5 STK10 TRPM3 ZBTB35

Gene list: CPC001 HA1E 24H-levcromakalim-10.0
